# Up-regulated Genes In mutHtt Expressing HEK293 Cells GSE78928

Organism: Mus musculus
Source: Enrichr library HDSigDB Mouse 2021
Set type: gene signatures collected for Huntington's disease research
Resource: https://www.hdinhd.org/

Genes (325):
Qtrt1, Sirt7, Izumo4, Tdrd6, Lpar2, Mc1r, Vill, Gnb3, Tcap, Tubg2, Rps6kl1, Ulk1, Rhbdf1, Cldn15, Capn15, Poln, Ltk, Anks3, Slc6a4, Bscl2, Nol3, Dmap1, Tmco6, Plin4, Tnk2,
Sprn, Lpin3, Tyk2, Inpp5e, Slc25a35, Cimap1b, Dgcr8, Lrch4, Tjap1, Kmt2b, Pgap3, Tmem86b, Cyp2e1, Cacng8, Pabpc1l, Il18bp, Kcnj14, Kcnc3, Inpp5j, Hoxa2, L3mbtl1, Parp6, Fcsk, Sh2b1, Sapcd1,
Arsa, Top3b, Ddx51, Spmip1, Cdk11b, Tamalin, Trim50, Atxn7l2, Rec8, Card9, Ceacam19, Fgfr3, Tbkbp1, Tmem259, Alkbh6, Grin2c, Itfg2, Lrit3, Proca1, Pnn, Ubap1l, Fkbp11, Clcn2, Sult1a1, Cel,
Gatd1, Catsperq, Ppp1r12c, Mcrip2, Ccdc150, Dus3l, Gp1ba, Slfnl1, Smpd3, Cyp27b1, Vamp1, Prr22, Ecm1, Stag3, Nlgn2, Lgals9, Dmpk, Galt, Taf1d, Mef2b, Wnk4, Fgf17, Ptch2, Apbb3, Zglp1,
Slc25a16, Gdpd3, Troap, Sfi1, Haus5, Paqr6, Arfrp1, Slc27a3, Elmo3, Plxna3, Cfap44, Pced1a, Phkg2, Irf9, Abcd4, Asb16, Smad6, Leap2, Trmu, U2af1l4, Pnkp, Mcoln1, Fn3k, Idua, Qrich2,
Agap1, Ankle1, Tagln, Ucp3, Relt, Zgpat, Mical1, Pla2g4b, Spaca6, Trim3, Lrrc45, Cnksr1, Miga2, Rfng, Nagk, Zdhhc11, Trex2, Cdh24, Snapc4, Myh3, Ppp1r3e, Atp13a1, Isg20, Tnfrsf25, S100a1,
Prrt2, Cox20, Crtc1, Kif18b, Miip, Tmem145, Lgals8, Hoxb3, Nhlh1, Mnmip1, Arrdc1, Tnfrsf13c, Rbfox3, Khdc4, Wdr62, Polm, Tgm1, Fbxl8, Amdhd2, Dpp7, Trpv1, U2af1, Srpk3, Mink1, Mafg,
Tmem175, Atad3a, Slc26a6, Clasrp, Dnah17, Spg7, Hgs, Atn1, Uckl1, Ciita, Csnk1d, Wbp1, Trappc14, Sars2, Grin3b, Camta2, Lilra5, Ccdc24, Rabl6, Clcn6, Mapk12, Zdhhc8, Trabd, Rad9a, Ikbkg,
Tedc1, Lin37, Snhg20, Slc25a27, Adam8, Carmil2, Card14, Tmem138, Cyth2, Lat, Nlgn3, Drc3, Sh3yl1, Lmntd2, Sgsm2, Mroh1, Rsrp1, Tmem234, Mcoln3, Masp2, Stx1a, Pif1, Tmprss6, Ltbp3, Golga2,
Derl3, Itih4, Spata20, Btnl9, Calml4, Washc1, Cfp, Napsa, Tmem198b, Rapgefl1, C2cd2l, Hoxa3, Vipr1, Hoxd10, Trmt1, Micall2, Ovgp1, Hcn3, Pus1, Prkrip1, Pnisr, Hspb9, Ankrd10, Spns2, Dennd4b,
Abca7, Pmfbp1, Clk2, Eno3, Smtn, Ubald1, Ankrd23, Tnpo2, Msantd2, Dok3, Mxra8, Phkg1, Ankrd13d, Tspyl2, Lrrc14, Gnptg, E4f1, Zbtb48, Hoxa4, Neurl4, Zmynd10, Acta1, Hemk1, Aoc3, Paxx,
Vps9d1, Atat1, Bricd5, Ulk3, Snhg3, Pcsk4, Gucy1b2, Snhg7, Kcnab3, Pigq, Dlg4, Atp2a1, Echdc2, Slc9a3, Tepsin, Muc1, Cic, Tor4a, Ap5z1, Mxd3, Pla2g6, Ager, Csad, Mdm4, Samd11,
Ubxn11, Pnpla7, Mrnip, Rskr, Baiap3, Mst1, Phykpl, Hoxd9, Setd6, Lztr1, Tonsl, Aspscr1, Ndor1, Asic3, Lrrc37, Slc16a8, Tmem91, Bicdl1, Col11a2, Anapc2, Mmp25, Tmem191, Arhgap33, Mroh6, Naprt

Study: GSE78928
